Set: Rictor KO mouse GSE46515 sample 2392
Species: Mus musculus
Database: Enrichr library Gene Perturbations from GEO
Study: GSE46515
Set type: genes differentially expressed after knockdown, knockout, mutation or overexpression of the named gene
Resource: http://www.ncbi.nlm.nih.gov/geo/

Up-regulated or higher (321):
Myh10, Tnfrsf1b, Saysd1, Psmb10, Rpl23, Anapc13, Gpd2, St13, Uqcrq, Hpn, Wfdc21, Tmem256, Rbp1, Psma4, Nipal1, Fabp2, Nop58, Sec61b, Mkrn1-ps1, Amacr, H4c8, Gm21953, Ddrgk1, Tysnd1, Fkbp2,
Defb10, 4930578G10Rik, Rrs1, Tmem115, G6pc1, Saa2, Fgl1, Tuba8, Pex39, Rps3a1, Rnf7, Atp5mg, Pnp, Tars1, Or10ad1c, Dbnl, Spag7, Pgls, Rap1a, Oaz1-ps, Igfbp2, Samm50, Ndufaf4, Cpap, Spon2,
Map2k2, Rps24, Plin2, Rny3, Snrpa1, Mogs, Cops5, Rpl26, Ifrd1, Ppp1r2-ps3, Gvin-ps3, Tipin, Hspe1, Rfc2, Rps12, Setd7, Pck1, Txndc17, Tomm20, Nudt1, Zfp1006, Rps14, Azin1, Slc45a3, Ndufb8,
Cox7a2l, Ear2, Bccip, Ndufa5, Rheb, Mrpl22, Tfam, Meiob, Cish, Aoah, Gadd45g, Clec4n, Uqcrh, Tmem87b, Zbtb16, Rpl37, Defb1, Fkbp4, Vmn1r35, Rsl24d1, Gm12191, Snord82, Rpl24, Snord38a, Slc25a25,
Lrrc39, Acot1, Or2f2, Snord61, Rmrp, Mrpl54, Cox19, Rpl7a, Mrpl18, Or8k18, Rpl7, Ap2s1, Xpo1, Mir128-1, Arsg, Hbb-bt, Jkamp, Pfdn6, Rpl35, Mydgf, Nop9, Nedd8, Cope, Selenok, Dhx9,
Tmsb4x, Rgs16, Eif3e, Mbd3l2, Rpl10l, Krt23, Acadl, Dleu2, Gvin-ps5, Taf9, Rps21, Yipf4, Tmem126a, Snord35a, Sft2d1, Alox12, H3f5, Rpl23a, Rps11, Rps3, Calm3, Thumpd1, Rps27a, Ube3a, Mir18,
Cox7a2, Psma3, Gjd4, Ndufa1, Rpl34-ps1, Bola1, Pank3, Hnrnpa1l2-ps2, Rpl13, Ocel1, Rps16-ps2, Drap1, Srp14, 2010003K11Rik, Srsf5, Actr2, Gabarapl2, Hba-a1, Marco, Coxfa4, Gm5643, Ctss, Rps25, Rps8, Fcna,
Nhp2, Med21, Ucp2, Rpl22l1, Or2a5, Grpel1, Sptssa, Tomm7, Gvin1, Rps29, Spata13, Lrmda, Iah1, Paqr7, Mvp, Pin4, Or52s1b, Snrpe, Rpl31, Myc, Gtf2b, Lepr, Pde4c, Gm4832, Cst8,
Snord87, Rps28, Bcl2l11, Yif1a, G2e3, Cyp2d11, Mcrip2, Rps27l, Gm5766, Armc10, Jund, Rps23, Or52e8b, Usp9y, H2-T22, Tubb2a, Cd9, Rnd3, Rps15a-ps6, Sem1, Rpl36, Paqr9, Cetn3, Insig2, Rps19,
BC094916, Rps27rt, Snord33, Pithd1, Slc25a30, Rs5-8s1, Saa1, Acad12, Cox4i1, Gm3892, Nudt16, Dhx36, Plac8, Sult5a1, Dohh, Ndufaf2, C1qa, Ifi27, Rpl11, Slc25a11, Gvin4, 2610528J11Rik, Tff3, Pdcd6, Calm2,
Atp5mj, Utp18, Chmp1b, Hnrnpa1, Anp32a, Gm3893, Abhd16a, Gm9372, Ppbp, Hbb-b1, Cyp2d40, Csrp3, Rps18, Snord68, Vsnl1, Fabp5, Tspo, Inpp1, Igfbp1, Cd52, Gsr, Zfp119a, Crxos, Rpl8, Ube2g2,
H2-Ab1, Tbc1d8, Rpl5, Rplp1, Snord15b, Mpc2, Slc30a10, Plin5, Hmgcs1, Rpl36al, Agps, Mrpl44, Vbp1, Khk, Cyp2d10, Naa20, Agxt, Glyctk, Rhpn2, Tmem86a, Slc25a47, Gja4, Cidec, Rnu2-10, Spata22,
Hsd17b13, Acadvl, Angptl4, Auh, Eid1, Mrps21, Galk1, Tbca, Coq7, Uchl3, Acaa1b, Atox1, Ppp1r14b, Mir703, Semp2l2b, Psma7, Eif6, Tmem205, Akr1c12, Snord57, Fst

Down-regulated or lower (279):
Sumo1, Ndn, Thoc3, Rrp8, Acta2, Pyroxd2, Cpq, Slc31a2, Dhrs11, Cacybp, Serpinb8, F830001A07Rik, Usp2, Dvl3, Gpx6, Robo1, Gdpgp1, Igfbp5, Cd79a, Arsb, Uprt, Ccdc137, Hnf4aos, Cd59b, Parp6,
Qng1, Erc2, Snora44, Tmem14a, Cmtr2, Snx32, Eola1, Nrep, Cyp2a5, Ptgr2, I830077J02Rik, Xlr4c, Get1, Pop4, Smim8, Wipf2, Ppp1r10, Ly86, Pgap2, Pcmt1, Cmc1, Pabpn1, A630072M18Rik, Sp140, Or10d1c,
Il7r, Gm839, Igkv5-43, AA415398, Rtn4ip1, Cyp7a1, Usp21, Ces1g, Ropn1l, Bank1, Caln1, Cd300ld5, Spp1, Tspyl2, Tlcd3a, Tmem50b, 2410024N13Rik, Spata7, Emcn, Mrpl40, Fkbpl, G530011O06Rik, Raet1a, Or5m11b, Napepld,
Crtc2, Fbxl7, Coq8a, Pdgfd, 4930579K19Rik, Xlr3b, Wfdc17, Pdgfc, Arl8a, Mr1, Ar, Raet1b, Lncpint, Ido2, Dguok, Defb23, Ndufaf1, 6430550D23Rik, Zpr1, Lurap1l, Sfrp1, Nxpe2, Tmem25, Ube2e2, Ldlrad3,
Zfp991, Zfp952, Mospd3, Rbbp9, Sae1, Slco1a4, Bckdhb, Cdc14a, Ciart, Chst13, Cyp2a22, Tmem41b, Taf1a, Tmem60, Dpep1, Proser3, Slc25a38, Use1, Gabra3, Mir145a, Snora23, Gm13375, Aph1a, Cyp2b10, Ddc,
Gm4787, Upp2, Trp53i11, Trgv6, Ahcyl2, Ints11, Saa4, Cd200, Nt5e, C030016D13Rik, Slc46a3, Moxd1, Snora75, Scd2, Gm4956, Paip1, Tmem170, Pitpna, Adss1, Mapda, Slc44a3, Klk1b7-ps, Mir192, Rfc4, Tbck,
Tc2n, Erbb4, Cd180, Tcea3, Pnet-ps, E130201H02Rik, Tmem183a, Or4k52, Tmem239, Asns, Slc35f5, Mir22, Cpped1, Kcnk5, Akr1c19, Hsd3b2, Atxn1, Usp39, Cand1, Wfs1, Aldh1b1, Chic2, Atp6v0d2, 7120432I05Rik, Pparg,
Or4a79, Rsl1, Nmnat1, Nrbf2, Rwdd2b, Hdhd3, Sirt6, Gm10644, Mapre2, Mpv17l, Zfp688, Trim65, Mtfmt, Tmem170b, Ca1, Or10ag52, 4632427E13Rik, 1700123O20Rik, Raet1e, Lce1i, Tax1bp3, Zfp566, Ncbp1, Or2y12, Sdr9c7,
Fam72a, Snhg11, Mir505, 9330175E14Rik, Mtrfr, C87436, Creld2, Gstm4, Cebpzos, Lce6a, Bach2, Per2, Mir491, Fbxl12, Fastkd1, Osgep, 2310067E19Rik, Cxcl9, Miip, Zfp980, Sucnr1, Bdh2, Scn7a, Snord116, Cyp2b9,
Gosr2, Park7, Cep78, Or1e17, Phf5a, Gm4925, Dhdh, Gpx3, Alg12, Ugt3a1, Snora69, Narf, C1qb, Toe1, Gm10404, Ms4a6c, Ncam2, Pafah2, Atxn7l1, Cops6, 0610040B10Rik, Cxcl11, Vat1, Gck, Muc1,
Rtp3, Pou2af2, Macroh2a1, H3c15, 9530009G21Rik, Per3, Adam4, Ift20, Rab22a, Zfand2a, Proser1, Stk35, Gar1, Gnrh1, Alyref, Or2d2b, Cox6b2, Srrd, Bin2, Gstm3, Clec9a, Tmem258, Wdr70, Ppme1, Dbp,
Fyn, Gdf15, Zranb3, Cd209f
